# Tert-Butylhydroquinone

Organism: Homo sapiens
Source: Enrichr library LINCS L1000 Chem Pert Consensus Sigs
Set type: genes differentially expressed after treatment with a drug or compound
Resource: https://maayanlab.cloud/sigcom-lincs/#/Download

Up-regulated or higher (245):
CD302, SLC6A8, ALDH5A1, HLA-DOB, CES1, GMPR, KYNU, STEAP1, CEP57, AKAP12, SMAP1, ABCC3, SOD1, GPX1, LEF1, PTPRG, HACD1, AKR1B10, GTPBP8, SEL1L3, CYP4B1, LRP8, CLIC1, AP1S2, RPS6KA3,
SERPINE2, ANXA5, NEU1, NDNF, MLLT11, JPT1, AMMECR1, STK17A, SLC25A15, PRDX2, PGD, IL1R1, ANXA2, CETN2, SAT1, ID3, MRPS7, HSP90AB1, VCL, TGFBI, LHFPL6, TKT, PLA2G2A, GLRX3, NAAA,
AKR1C3, ZBTB38, OSGIN1, HTATIP2, LAMC1, APOO, CUTC, SERPINF1, PHLDA2, ASF1A, NUP85, GCLM, EPS8, UBL4A, TXNRD1, ELOVL5, AKR1C2, MSLN, RAD51C, RAP1GAP, NUP153, ADM, ME2, LY96, RAB31,
S100A2, BAG2, GREB1, NQO1, PNMA1, EXO1, HPCAL1, BPHL, SLC7A11, RPP40, FCMR, ID1, CXADR, TMPRSS4, CREB1, MECOM, SLC47A1, TMEM126B, HEBP2, SUPT3H, KRT13, C1S, CD99, BCAT1, YWHAB,
STAR, BANK1, CPVL, IL7R, UCHL1, CHL1, CXCL3, PLAT, AK4, HLA-DPA1, SGCB, TSPAN8, CEP55, IDH1, ALDH3A1, CBR3, SLC7A7, AKR1B1, ABHD4, PSMD11, FOXF2, MAFB, ACAT2, C3, SLC22A4,
CCR2, CYCS, PIP4K2A, ADH7, NGRN, EMX2, MAGEA3, PRPH, MCUR1, HLA-DRA, AKR1C1, CARS2, FAM171A1, PF4, KIF14, TSPAN7, ASPH, AHNAK, HLTF, TFPI, LY86, GGH, ELK3, MYOF, PTX3,
ABLIM1, PPP2R3C, NQO2, UGDH, ECI2, SCGB1A1, GCLC, PAK1, POPDC3, IGFBP2, MAGEA6, SLC35A5, FTH1, YME1L1, ABCB6, TP53I3, MAB21L2, ANXA10, SORD, HOXC6, CD48, GPC1, GPX2, EMC3, FCGBP,
AIDA, SLC39A8, TMEM14B, SKA1, GNAI1, SKAP2, DCLRE1C, KDM5D, WNT5A, CFI, TMEM255A, EPHX1, G6PD, THAP11, TBCE, SGK1, SERPINB6, CDC25A, MDFIC, RAB5IF, TDP2, CCDC86, PIR, MAOA, ZSCAN31,
CHORDC1, PRDX3, TUBB2A, TRIM16, CSNK1A1, PIGB, ODC1, SDHD, MRPL18, MUC4, ATP5MC1, FERMT2, DPAGT1, GSTA1, IFI16, GSR, SERPINB9, NTS, NRP1, SAMHD1, SATB2, CHST7, GSTT1, TRAK2, MAGEA1,
PLAC8, DUOX2, CLGN, XK, ADI1, RBP1, MMP10, HMOX1, HACD3, ME1, GSDME, CYP4F11, COPS8, SQSTM1, TMT1A, FDX1, CXCL8, MS4A6A, GLIPR1, PBK

Down-regulated or lower (247):
AACS, ACAA1, ACADVL, ACD, ACLY, ADAR, ADCY2, AKAP8, ALOX5AP, AMOTL2, ANGPT1, ANO3, APBB2, APOD, APOLD1, AQP1, AQP3, ARAP2, ARFIP2, ARPP19, ARPP21, ATP2A3, ATP8B4, ATP9A, AUTS2,
AZGP1, AZU1, BBOX1, BEX4, BMP2, BSG, C2CD5, C5, CA11, CA4, CACNA1D, CALB1, CALML5, CAMK2N1, CAPN6, CCL4, CCL8, CD177, CD36, CD9, CDA, CEACAM1, CEBPZ, CFTR, CLDN3,
CLDN4, CLIC3, COBL, COBLL1, COL2A1, COL4A5, CPB1, CRCT1, CRISP3, CRYAB, CST6, CST7, CTNND1, CTSG, CX3CL1, CXCL13, CXCL14, CYB5R2, DAAM2, DLK1, DNAJB6, EFHD1, EFNA1, EGR3, EIF5A,
ELANE, EPS8L2, ERBB2, ERBB3, ETHE1, EXPH5, EXT1, FABP7, FAR2, FBN2, FGB, FGF13, FKBP1A, FOXC1, FOXG1, GABARAPL1, GABRP, GLS, GOLPH3, GPM6B, GPR37, GRAMD4, GRB14, GSN, HERPUD1,
HES1, HMG20B, HNRNPH2, HOXB2, HOXB6, HSD17B2, IFI6, IFIH1, IGSF3, IL17RB, IL1R2, IL32, ITGAM, KANK1, KDELR1, KLF9, KLK5, KLK6, KRT14, KRT16, KRT23, KRT7, LDOC1, LGALS3BP, LIMA1,
LIMK2, LPCAT1, LRRC17, LY6E, LYST, MAF, MAFF, MANSC1, MCM6, MFAP3L, MFAP5, MFGE8, MINK1, MMP7, MN1, MT1G, MTA1, MTUS1, NDRG1, NEFM, NFAT5, NFATC3, NLRP2, NOTCH1, NPIPA1,
NPTX1, NUSAP1, OBSL1, OSBPL10, PCLAF, PCNA, PCP4, PECR, PEG10, PENK, PEX11A, PGGHG, PIK3CB, PIP, PLA2G4A, PLAAT4, PLAGL1, PLCXD1, PLK2, PNMA2, POF1B, POLR1D, PON3, PPFIBP2, PPP1R3C,
PPP2R5A, PROM1, PRSS3, PRSS8, PTK7, PYCARD, QSOX1, RAB25, RABAC1, RASGRP1, RBP4, RCAN1, RGS2, RHOB, RTN2, S100A14, SAMSN1, SCARB2, SCGB1D2, SCGB2A2, SCRG1, SCUBE2, SCYL3, SECISBP2L, SFRP1,
SHB, SIK1, SIK3, SINHCAF, SIRT3, SLC24A3, SLC2A3, SOCS1, SORBS1, SORBS3, SOX9, SPINT1, SPINT2, SPRY1, SRD5A1, ST6GALNAC5, STK26, SUB1, TAC1, TACSTD2, TARP, TCF7L1, TENT4A, THBS1, TNFAIP1,
TNNC2, TNNT1, TNS3, TPBG, TPD52L1, TPSAB1, TPSB2, TRAPPC3, TRAPPC6A, TRPS1, TUFT1, TXNIP, TYMS, UBQLN2, VPS37B, WASL, WFS1, XPNPEP1, XYLT1, YWHAH, ZBED2, ZMYM2
